# CPC006 A375 6H-sirolimus-10.0

Organism: Homo sapiens
Source: Enrichr library LINCS L1000 Chem Pert
Set type: genes differentially expressed after treatment with a drug or compound
Resource: https://clue.io/

Up-regulated or higher (10):
AK2, AKAP8L, AMZ2, ARHGAP12, CYTH1, DICER1, HSP90B1, LAP3, MELK, PTK2B

Down-regulated or lower (8):
POP4, CD320, CNOT4, DAG1, OXCT1, DCAF8, CPA2, COX7C
